# FAM53C

Organism: Homo sapiens
Source: CM4AI KOLF21J CRISPRi Gene Perturbation Atlas, Harmonizome

Up-regulated genes (273):
AATF, ABCA9, ABCC2, ABRAXAS2, ACKR4, ACTRT3, ADAM28, ADRA2C, AEBP2, AGBL1, AK3, ALDH2, ALX3, ALX4, ANGPTL4, AOC1, ARHGAP11A, ARHGAP30, ARK2N, ASB5, ATP2C2, BBS12, BHMT, BNC1, BRDT,
C16orf89, C17orf114, C1orf167, C1QL1, C1QTNF12, C1QTNF6, C2CD2L, C5orf58, C6orf136, CAAP1, CACNA1F, CARD18, CCDC158, CCDC163, CCDC38, CCDC50, CCN3, CD36, CD68, CD70, CD79B, CERS5, CFAP299, CFAP52, CLCN1,
CLEC4G, CLSTN2, CMKLR1, CNBD2, CNGB3, CNIH2, COL8A2, COQ8A, CR1, CRACDL, CRYL1, CSDC2, CSGALNACT1, CSTL1, CTRL, CXCL14, CYB561D1, CYP26A1, CYTIP, DDIT4L, DHFR2, DHRS7, DRD4, DUSP29, EDIL3,
EEF1AKMT3, EFHC2, EFNB1, EIF5AL1, ELMO2, EMCN, EPOR, ESS2, EXOC6B, FAM163B, FAM186B, FAM43B, FDXR, FLT3LG, FNTB, FUT4, GAD1, GASK1B, GIMAP4, GJB6, GJC3, GLOD5, GPR35, GPX7, GRIK3,
GTF2I, H4C11, H4C2, HMGB4, IFT70A, IGF2BP1, IGFBP5, IGSF22, IL18R1, IL2RB, IZUMO4, JAKMIP1, KBTBD12, KCNA6, KCNE3, KCNH6, KIAA2012, KISS1R, KLHDC1, KLHL24, KLK6, KLK7, LOC124904542, LRP2, LRRC19,
LRTM1, LTBP2, MAMSTR, MAP10, MAP3K6, MAPK10, MBNL2, MEF2A, MEIOB, MITF, MMD2, MMP3, MOB3C, MROH9, MUC16, MUC19, MYMK, MYO7A, MYOZ1, NAA35, NANOS3, NANP, NDUFB6, NEFH, NLRP9,
NOL4, NPIPB11, NPR2, NPY1R, NR1D1, NRSN1, NUBPL, OCA2, OLFML1, OOSP4B, OPN4, OR52N2, ORAI3, OSGIN1, PACRGL, PARP15, PCDH11X, PCDHGA5, PCDHGA6, PCDHGB4, PCDHGB6, PLAC8, PLEKHN1, PLXDC1, PON3,
POPDC1, POPDC3, PPP1R3E, PRB3, PRKG2, PRR20G, PRSS36, PRSS48, PSORS1C2, PTAFR, PTH1R, PTRH1, PXDC1, PXT1, QRFPR, RAB24, RAB3IL1, RAC2, RAG2, RASA4B, RBM20, RBPJ, RCAN2, REEP6, RFX4,
RGN, RLN2, RNF6, RPGR, RPS6KL1, RTN4RL1, S100A4, SCD5, SEMA4F, SEMA6D, SGCG, SGCZ, SH3RF2, SHISA7, SLC22A10, SLC22A23, SLC24A5, SLC30A3, SLC34A2, SLC37A2, SLC4A9, SLC67A1, SLCO1C1, SLFN12L, SLITRK4,
SPART, SSTR5, ST6GAL1, ST6GAL2, STAT4, SULT1C2, SUSD5, SYNPO2, TACSTD2, TCF20, TEX101, TFCP2L1, TGFBI, THEMIS2, TMEM102, TMEM171, TMEM233, TMEM278, TMPRSS11F, TMPRSS4, TMTC2, TMX3, TOMM40L, TOPBP1, TRIOBP,
TRMT61A, TRPC6, TSHB, TTLL9, TUBB3, UFSP1, USP10, USP25, USP26, USP35, VASN, VILL, VSTM2A, VSTM2B, YY2, ZC3H11A, ZNF121, ZNF214, ZNF33A, ZNF384, ZNF582, ZNF724, ZNF879
